# Nafamostat (mesylate)_SW48

Organism: Homo sapiens
Source: Harmonizome dataset Tahoe Therapeutics Tahoe 100M Perturbation Atlas
Set type: drug perturbation
Association: gene-drug perturbation associations by differential expression of gene following drug perturbation
Measurement: gene expression by RNA-seq

Nafamostat (mesylate) perturbation in SW48 cell line (Tahoe Therapeutics)

Increased expression (100):
CD55, RPL4, LAMA4, EGR1, FHIT, RPS6, RAD51B, VCL, IMMP2L, RBM25, ITPKC, MPRIP, RPS2, LOC102724023, DSPP, SEMA3B, CCSER1, DCBLD2, NTSR1, HLA-A, DOCK5, SEPTIN9, EHBP1, SYNE2, RPS12,
PABPC1, SMYD3, MBNL1, LMO7, HM13, SERBP1, CD9, RPL26, EGFR, JMJD1C, RPS8, RPLP1, MTHFD1L, CCND1, RPS14, PTMA, CUX1, NCEH1, NR4A1, NSRP1, RPL18, ANXA3, EIF4G3, SLCO1B3, LRP8,
MTAP, RPL35A, RPL17-C18orf32, KLK10, S100A6, PARD3B, RCOR1, ANKRD11, TAS2R14, SERINC5, ST14, VMP1, RPL31, RPL13A, SLCO1B3-SLCO1B7, PPP3CA, ARHGAP42, HSP90B1, RPL9, RPLP0, SCFD1, REV3L, GTF2IRD1, EVA1C, SGMS2,
CUL5, EIF1, GPC5, LRRFIP1, FOS, SERPINB5, NAP1L1, KRT18, RPS3, RALGAPA1, NAALADL2, EXT1, ZBTB20, PHF3, DENND5B, THSD4, NSUN6, SLC7A1, WWC1, RPL12, PLCB1, EMP1, DST, DUSP4, PRAG1

Decreased expression (100):
- HSPA5 (heat shock protein family A (Hsp70) member 5)
- PHLDA1 (pleckstrin homology like domain family A member 1)
- GPRC5A (G protein-coupled receptor class C group 5 member A)
- PDE4B (phosphodiesterase 4B)
- GAPDH (glyceraldehyde-3-phosphate dehydrogenase)
- NDRG1 (N-myc downstream regulated 1)
- P4HA1 (prolyl 4-hydroxylase subunit alpha 1)
- HSP90AB1 (heat shock protein 90 alpha family class B member 1)
- AHNAK (AHNAK nucleoprotein)
- UBC (ubiquitin C)
- TXNRD1 (thioredoxin reductase 1)
- ZFAND3 (zinc finger AN1-type containing 3)
- SERPINB1 (serpin family B member 1)
- GOLGA4 (golgin A4)
- TOP1 (DNA topoisomerase I)
- MED13L (mediator complex subunit 13L)
- ZNF292 (zinc finger protein 292)
- PKM (pyruvate kinase M1/2)
- COG5 (component of oligomeric golgi complex 5)
- TEAD1 (TEA domain transcription factor 1)
- USP3 (ubiquitin specific peptidase 3)
- PFKP (phosphofructokinase, platelet)
- UBA6 (ubiquitin like modifier activating enzyme 6)
- TBL1XR1 (TBL1X/Y related 1)
- BBX (BBX high mobility group box domain containing)
- SDC4 (syndecan 4)
- HMGA1 (high mobility group AT-hook 1)
- KDM6A (lysine demethylase 6A)
- ATXN1 (ataxin 1)
- PPP2R2A (protein phosphatase 2 regulatory subunit Balpha)
- HNRNPA2B1 (heterogeneous nuclear ribonucleoprotein A2/B1)
- DIAPH1 (diaphanous related formin 1)
- MARK3 (microtubule affinity regulating kinase 3)
- ANXA2 (annexin A2)
- LDHA (lactate dehydrogenase A)
- CNOT1 (CCR4-NOT transcription complex subunit 1)
- EZR (ezrin)
- EIF4A2 (eukaryotic translation initiation factor 4A2)
- SREBF2 (sterol regulatory element binding transcription factor 2)
- KMT2C (lysine methyltransferase 2C)
- IER3 (immediate early response 3)
- EEF2 (eukaryotic translation elongation factor 2)
- KDM3A (lysine demethylase 3A)
- SLC2A1 (solute carrier family 2 member 1)
- TFRC (transferrin receptor)
- PDIA3 (protein disulfide isomerase family A member 3)
- RNF43 (ring finger protein 43)
- MAP2K1 (mitogen-activated protein kinase kinase 1)
- RBPJ (recombination signal binding protein for immunoglobulin kappa J region)
- ATP11B (ATPase phospholipid transporting 11B (putative))
- SBF2 (SET binding factor 2)
- NUP58 (nucleoporin 58)
- TES (testin LIM domain protein)
- MYO5B (myosin VB)
- PARD3 (par-3 family cell polarity regulator)
- FHIP1A (FHF complex subunit HOOK interacting protein 1A)
- PNISR (PNN interacting serine and arginine rich protein)
- ZNRF3 (zinc and ring finger 3)
- ARL6IP1 (ARL6 interacting reticulophagy regulator 1)
- FOXO1 (forkhead box O1)
- ZMYM2 (zinc finger MYM-type containing 2)
- GLG1 (golgi glycoprotein 1)
- WAC (WW domain containing adaptor with coiled-coil)
- EEF1G (eukaryotic translation elongation factor 1 gamma)
- RLF (RLF zinc finger)
- KCNK1 (potassium two pore domain channel subfamily K member 1)
- RNF145 (ring finger protein 145)
- RPS6KA3 (ribosomal protein S6 kinase A3)
- EREG (epiregulin)
- ARHGAP32 (Rho GTPase activating protein 32)
- SLMAP (sarcolemma associated protein)
- FUBP1 (far upstream element binding protein 1)
- MAP3K2 (mitogen-activated protein kinase kinase kinase 2)
- SFPQ (splicing factor proline and glutamine rich)
- PDIA6 (protein disulfide isomerase family A member 6)
- PPP1CB (protein phosphatase 1 catalytic subunit beta)
- EIF4G2 (eukaryotic translation initiation factor 4 gamma 2)
- DHX15 (DEAH-box helicase 15)
- SRPK1 (SRSF protein kinase 1)
- MAP4K5 (mitogen-activated protein kinase kinase kinase kinase 5)
- CALU (calumenin)
- ATP2B4 (ATPase plasma membrane Ca2+ transporting 4)
- ANKRD10 (ankyrin repeat domain 10)
- P4HB (prolyl 4-hydroxylase subunit beta)
- MARCHF6 (membrane associated ring-CH-type finger 6)
- ARRDC3 (arrestin domain containing 3)
- GARS1 (glycyl-tRNA synthetase 1)
- DDIT4 (DNA damage inducible transcript 4)
- NAV2 (neuron navigator 2)
- HSPA9 (heat shock protein family A (Hsp70) member 9)
- POLR2A (RNA polymerase II subunit A)
- NPEPPS (aminopeptidase puromycin sensitive)
- LRBA (LPS responsive beige-like anchor protein)
- UBR5 (ubiquitin protein ligase E3 component n-recognin 5)
- RPL3 (ribosomal protein L3)
- ENO1 (enolase 1)
- STRN3 (striatin 3)
- HNRNPD (heterogeneous nuclear ribonucleoprotein D)
- YAP1 (Yes1 associated transcriptional regulator)
- HIVEP2 (HIVEP zinc finger 2)
